Organism: Homo sapiens
Source: Harmonizome dataset Tahoe Therapeutics Tahoe 100M Perturbation Atlas
Set type: drug perturbation
Association: gene-drug perturbation associations by differential expression of gene following drug perturbation
Measurement: gene expression by RNA-seq

Increased expression (100):
NLGN1, SEMA3A, PDE4D, HMGA2, YAP1, DCBLD2, DST, MMP12, HSP90AA1, SCD, SEMA3C, ITGB1, JMJD1C, SMC4, NHSL1, PCDH7, ROBO2, PDGFC, SMURF2, ERC1, RRM2, EHBP1, ASPH, MTAP, PITPNC1,
ZNF804A, RASAL2, TAS2R14, ADIPOR2, EDARADD, LPP, RIMS2, CUBN, RAB7A, AGAP1, CANX, IMMP2L, TENM3, RTN4, MSRB3, DPYD, LRRTM4, HSP90B1, TBL1XR1, SPATS2, FNDC3B, TFPI, CMIP, ANKS1B, BCHE,
HNRNPA2B1, ANKRD17, MACF1, ZSWIM6, ERBIN, CALR, NEBL, ZFAND3, CRIM1, CELF2, CLTC, INTS6, KPNA4, MYPN, VCL, CUX1, SERPINB2, TPM3, USP34, ASAP1, CENPF, TMEM41B, KCNQ5, TOP2A, CDH12,
HIVEP2, EIF4G3, CTNNA1, RERE, CEP112, TRIO, GSK3B, PRKCE, MKI67, ITGA2, MAP1B, XPOT, EXOC4, L3MBTL4, ADGRG6, NAV3, SMCHD1, SFPQ, BIRC3, MARCHF4, RAB10, SETX, VMP1, NEGR1, TM4SF1

Decreased expression (100):
TMSB10 VIM FTL SLC2A3 AREG GAPDH RPS6 PABPC1 RPS19 RPL23 PFN1 ZBTB20 RPL12 RPL35A EEF2 HSPB1 RPL19 EIF1 ERRFI1 RPS3 EDN1 RPL8 PHLDA1 HMGA1 MGAT4C
RPLP1 KLHL24 RPL36 EEF1G RPS16 PTMS RPL26 PTMA CNRIP1 CXADR DKK1 LOC112694756 GARS1 RPS23 RPL34 RPL28 RPS25 SF3B2 TAF1D PPP2R2A RPL32 RPS24 MATR3 BTG3 RPL31
FTH1 MYL12B RACK1 NACA S100A6 SLC38A1 YBX1 POLR2A FXR1 ATP5F1E RPL37 PCNP BAZ2A ATP5F1B MLLT10 PDK4 RPS21 NCOR1 NPM1 EEF1A1 RPS5 RPL27A RPS8 SLC25A6 RPL11
AP3S1 RPL36A RPS14 RPL38 EPRS1 ASTN2 KMT2E CPOX RPL18 PNISR RPS4X MON2 ZNF292 H1-0 KDM3A RPL5 RPL3 THOC1 UBA52 CCT4 HLA-A PPDPF RPS11 TM7SF3 VAT1

Set: Palmatine (chloride)_A-427
Palmatine (chloride) perturbation in A-427 cell line (Tahoe Therapeutics)
